# CPC002 HCC515 6H-wortmannin-10.0

Organism: Homo sapiens
Source: Enrichr library LINCS L1000 Chem Pert
Set type: genes differentially expressed after treatment with a drug or compound
Resource: https://clue.io/

Up-regulated or higher (67):
ACO2 AGO2 ALDH18A1 ALDOB AMT AMZ2 ANKRD12 APBA1 APEH ARID5B ASPH ASRGL1 ATXN10 BNC2 CBLL1 CCDC25 CD33 CD81 CDK10 CENPM CHIC2 CHRM3 CLBA1 CLEC4A CLN3
COL1A1 COMMD4 COQ8A CPS1 CSTF1 CSTF2T CYP1A2 CYTH1 DDR2 DERA DHRS7 DMPK EDA EDNRB ELP4 EP300 EPB41L3 ERG28 ERGIC3 FAM53C FDFT1 FOXG1 FRS2 GNAI2 GRIN2A
GTF2H2B GUCY1B1 NOL3 PEX5L PHKB PLXDC1 PLXNA1 PMEPA1 POLD4 POU5F1P4 PTK2B RAP1GAP RASGRF1 RPL18 SOX11 SYK SYNGR3

Down-regulated or lower (61):
- HTR3A (5-hydroxytryptamine receptor 3A)
- APMAP (adipocyte plasma membrane associated protein)
- PIP4K2A (phosphatidylinositol-5-phosphate 4-kinase type 2 alpha)
- SMC4 (structural maintenance of chromosomes 4)
- KLHL26 (kelch like family member 26)
- FXYD7 (FXYD domain containing ion transport regulator 7)
- SRCAP (Snf2 related CREBBP activator protein)
- ICOS (inducible T cell costimulator)
- APOE (apolipoprotein E)
- PROM1 (prominin 1)
- ZNF83 (zinc finger protein 83)
- ADAMTS8 (ADAM metallopeptidase with thrombospondin type 1 motif 8)
- DPY19L2P2 (DPY19L2 pseudogene 2)
- HOMER2 (homer scaffold protein 2)
- AURKA (aurora kinase A)
- AKR1B1 (aldo-keto reductase family 1 member B)
- CCDC30 (coiled-coil domain containing 30)
- CEP131 (centrosomal protein 131)
- TMEM156 (transmembrane protein 156)
- LINC01565 (long independently transcribed non-coding RNA 1565)
- ACOX1 (acyl-CoA oxidase 1)
- CHD8 (chromodomain helicase DNA binding protein 8)
- KNOP1 (lysine rich nucleolar protein 1)
- EIF2B3 (eukaryotic translation initiation factor 2B subunit gamma)
- HNRNPAB (heterogeneous nuclear ribonucleoprotein A/B)
- DTNB (dystrobrevin beta)
- KLRC3 (killer cell lectin like receptor C3)
- CDC40 (cell division cycle 40)
- GSAP (gamma-secretase activating protein)
- FAM149B1 (family with sequence similarity 149 member B1)
- SH3BP5 (SH3 domain binding protein 5)
- BECN1 (beclin 1)
- NPR2 (natriuretic peptide receptor 2)
- ABCA5 (ATP binding cassette subfamily A member 5)
- CTBP2 (C-terminal binding protein 2)
- KCTD14 (potassium channel tetramerization domain containing 14)
- MAP2K7 (mitogen-activated protein kinase kinase 7)
- LMX1B (LIM homeobox transcription factor 1 beta)
- BCL7A (BAF chromatin remodeling complex subunit BCL7A)
- ATP2B1 (ATPase plasma membrane Ca2+ transporting 1)
- AGFG2 (ArfGAP with FG repeats 2)
- APOOL (apolipoprotein O like)
- GDF10 (growth differentiation factor 10)
- DYRK2 (dual specificity tyrosine phosphorylation regulated kinase 2)
- DNPH1 (2'-deoxynucleoside 5'-phosphate N-hydrolase 1)
- TFEB (transcription factor EB)
- OCEL1 (occludin/ELL domain containing 1)
- RTN3 (reticulon 3)
- CHMP6 (charged multivesicular body protein 6)
- DECR2 (2,4-dienoyl-CoA reductase 2)
- IL12A (interleukin 12A)
- PRAMEF11 (PRAME family member 11)
- NEU2 (neuraminidase 2)
- PIN1P1 (peptidylprolyl cis/trans isomerase, NIMA-interacting 1 pseudogene 1)
- HFE (homeostatic iron regulator)
- ZNF821 (zinc finger protein 821)
- HLA-DMA (major histocompatibility complex, class II, DM alpha)
- ADSL (adenylosuccinate lyase)
- NPR1 (natriuretic peptide receptor 1)
- PUS7L (pseudouridine synthase 7 like)
- ARSD (arylsulfatase D)
